Organism: Homo sapiens
Source: Enrichr library LINCS L1000 Chem Pert
Set type: genes differentially expressed after treatment with a drug or compound
Resource: https://clue.io/

Up-regulated or higher (87):
TOB1, MAGED2, IFITM1, SYNGR3, DEFB1, MFAP4, AMIGO2, LITAF, SEL1L3, PROM1, CLU, CD58, GPX3, PFN2, EPAS1, SERPINB1, PIK3C2B, HSPB8, H2AC6, P4HA1, LPL, MSMO1, LAPTM4B, CD40, SDC2,
RBP1, STOM, NXN, DHCR24, MXRA5, STAT3, CYP51A1, RGS16, DUSP10, BST2, COL11A1, AMFR, SLC2A3, PDIA5, FABP4, IGKV4-1, SQLE, ZIC1, S100A9, IGKV1-5, MCAM, GSN, GLS, SIDT2, ABHD4,
CXCL13, SULT1A1, MMP10, FBLN1, ATP1B1, TSC22D3, BRD2, IGKC, SCD, MTSS1, KRT23, TNS1, ITGAV, POU2AF1, HMOX1, PIEZO2, FLRT3, PLAGL1, CEACAM6, STK26, IGHM, ISG15, DDX17, AKR1C2, PDGFC,
GSTM3, TGFBR3, PALLD, TMEM45A, PIR, MAGEA6, SORT1, SLPI, AKR1C1, MAGEA3, SELENOP, DUSP22

Down-regulated or lower (123):
- MTHFD1 (methylenetetrahydrofolate dehydrogenase, cyclohydrolase and formyltetrahydrofolate synthetase 1)
- DNAJC9 (DnaJ heat shock protein family (Hsp40) member C9)
- SH2B3 (SH2B adaptor protein 3)
- NETO2 (neuropilin and tolloid like 2)
- PHLDA2 (pleckstrin homology like domain family A member 2)
- HJURP (Holliday junction recognition protein)
- UNG (uracil DNA glycosylase)
- BARD1 (BRCA1 associated RING domain 1)
- GGCT (gamma-glutamylcyclotransferase)
- MCM4 (minichromosome maintenance complex component 4)
- GINS1 (GINS complex subunit 1)
- NRGN (neurogranin)
- NT5E (5'-nucleotidase ecto)
- EMP1 (epithelial membrane protein 1)
- E2F2 (E2F transcription factor 2)
- H2AZ1 (H2A.Z variant histone 1)
- UBE2S (ubiquitin conjugating enzyme E2 S)
- RRM1 (ribonucleotide reductase catalytic subunit M1)
- MAFF (MAF bZIP transcription factor F)
- RFC3 (replication factor C subunit 3)
- H2AX (H2A.X variant histone)
- KIF11 (kinesin family member 11)
- RPS6KA5 (ribosomal protein S6 kinase A5)
- DACH1 (dachshund family transcription factor 1)
- CCNA2 (cyclin A2)
- SLBP (stem-loop histone mRNA binding protein)
- CDCA4 (cell division cycle associated 4)
- NFE2L3 (NFE2 like bZIP transcription factor 3)
- EFHD2 (EF-hand domain family member D2)
- ALDH1A3 (aldehyde dehydrogenase 1 family member A3)
- LDHB (lactate dehydrogenase B)
- TMPO (thymopoietin)
- MAD2L1 (mitotic arrest deficient 2 like 1)
- MCM6 (minichromosome maintenance complex component 6)
- CDKN2C (cyclin dependent kinase inhibitor 2C)
- NUSAP1 (nucleolar and spindle associated protein 1)
- EXO1 (exonuclease 1)
- PRIM1 (DNA primase subunit 1)
- HLA-DPA1 (major histocompatibility complex, class II, DP alpha 1)
- ZWINT (ZW10 interacting kinetochore protein)
- BRCA1 (BRCA1 DNA repair associated)
- ASF1B (anti-silencing function 1B histone chaperone)
- RRM2 (ribonucleotide reductase regulatory subunit M2)
- MELK (maternal embryonic leucine zipper kinase)
- ATAD2 (ATPase family AAA domain containing 2)
- NCAPG2 (non-SMC condensin II complex subunit G2)
- EZH2 (enhancer of zeste 2 polycomb repressive complex 2 subunit)
- GINS2 (GINS complex subunit 2)
- CDK1 (cyclin dependent kinase 1)
- MKI67 (marker of proliferation Ki-67)
- PHLDA1 (pleckstrin homology like domain family A member 1)
- CEP55 (centrosomal protein 55)
- RFC4 (replication factor C subunit 4)
- CDC45 (cell division cycle 45)
- KIF18B (kinesin family member 18B)
- TRIP13 (thyroid hormone receptor interactor 13)
- TYMS (thymidylate synthetase)
- DHRS2 (dehydrogenase/reductase 2)
- MCM10 (minichromosome maintenance 10 replication initiation factor)
- POLE2 (DNA polymerase epsilon 2, accessory subunit)
- PRC1 (protein regulator of cytokinesis 1)
- STEAP1 (STEAP family member 1)
- CAMK2N1 (calcium/calmodulin dependent protein kinase II inhibitor 1)
- EGR3 (early growth response 3)
- DHFR (dihydrofolate reductase)
- LMNB1 (lamin B1)
- GTSE1 (G2 and S-phase expressed 1)
- SUV39H1 (SUV39H1 histone lysine methyltransferase)
- TLR4 (toll like receptor 4)
- TOP2A (DNA topoisomerase II alpha)
- GNG11 (G protein subunit gamma 11)
- YKT6 (YKT6 vesicular SNARE protein)
- CSE1L (chromosome segregation 1 like)
- NDC80 (NDC80 kinetochore complex component)
- ASPM (assembly factor for spindle microtubules)
- CCNF (cyclin F)
- CRYBG1 (crystallin beta-gamma domain containing 1)
- MCM3 (minichromosome maintenance complex component 3)
- FEN1 (flap structure-specific endonuclease 1)
- NET1 (neuroepithelial cell transforming 1)
- TRIP6 (thyroid hormone receptor interactor 6)
- CXCL14 (C-X-C motif chemokine ligand 14)
- KIF15 (kinesin family member 15)
- HMGA2 (high mobility group AT-hook 2)
- FOSL1 (FOS like 1, AP-1 transcription factor subunit)
- CCND1 (cyclin D1)
- NPY (neuropeptide Y)
- MCM2 (minichromosome maintenance complex component 2)
- UBE2C (ubiquitin conjugating enzyme E2 C)
- COQ8A (coenzyme Q8A)
- FANCG (FA complementation group G)
- CENPU (centromere protein U)
- AURKB (aurora kinase B)
- PCNA (proliferating cell nuclear antigen)
- HMGB2 (high mobility group box 2)
- DTL (denticleless E3 ubiquitin protein ligase adapter)
- PCLAF (PCNA clamp associated factor)
- CDC25A (cell division cycle 25A)
- NEIL3 (nei like DNA glycosylase 3)
- NPTX2 (neuronal pentraxin 2)
- RAD51AP1 (RAD51 associated protein 1)
- SATB2 (SATB homeobox 2)
- DKK1 (dickkopf Wnt signaling pathway inhibitor 1)
- MCM7 (minichromosome maintenance complex component 7)
- CDC6 (cell division cycle 6)
- LIG1 (DNA ligase 1)
- HELLS (helicase, lymphoid specific)
- MSH2 (mutS homolog 2)
- PDE4B (phosphodiesterase 4B)
- USP1 (ubiquitin specific peptidase 1)
- PLK4 (polo like kinase 4)
- TFPI2 (tissue factor pathway inhibitor 2)
- UBR7 (ubiquitin protein ligase E3 component n-recognin 7)
- DSCC1 (DNA replication and sister chromatid cohesion 1)
- ZDHHC6 (zDHHC palmitoyltransferase 6)
- FOXM1 (forkhead box M1)
- RFC5 (replication factor C subunit 5)
- STMN1 (stathmin 1)
- HSPD1 (heat shock protein family D (Hsp60) member 1)
- RUBCNL (rubicon like autophagy enhancer)
- TBX3 (T-box transcription factor 3)
- HMGA1 (high mobility group AT-hook 1)
- MCM5 (minichromosome maintenance complex component 5)

Gene set: LJP005 HS578T 24H-PD-0325901-0.37
